SYNGR2
Homo sapiens, CM4AI KOLF21J CRISPRi Gene Perturbation Atlas, Harmonizome

Up-regulated genes (218):
CLIP4, GPR149, PCDHGA11, THRSP, MORN2, TUBB8, SMIM32, ELAVL3, NEU4, C12orf75, MYH13, OR5B2, HTR4, TCEANC, NPHS1, EMC7, GLOD4, SMIM31, F2, H3-5, SPNS3, GBX1, HAPLN1, SYTL2, MAP1LC3C,
FGF7, TRPC7, PLA2G2A, EIF1, C7, CDH13, ANKK1, FAM161B, NCCRP1, FAM177B, TMEM275, SRM, DMRTC1B, PLCD3, CCDC71L, RTP4, GRK7, RTN4RL1, B4GALNT1, ZNF512, SLC22A16, DNAJC30, DUSP8, EGR1, ZFP92,
LRRC17, PLEK2, FSCN2, RBBP4, PARP15, RGPD4, CYP4F12, KIN, OR1B1, PRSS54, PIM1, ADRB2, IHO1, KLHL33, PAX5, ERVV-2, EPHA6, APBB1IP, TMEM151A, ROBO4, TAS2R10, XCL1, CEACAM20, CHI3L2, PCDHGB5,
CH25H, NIPAL4, G6PC1, CFAP54, GALNS, LTB, TTBK1, PHGDH, GATA5, MZB1, AHSG, FGF16, MBLAC1, B3GALT5, MMEL1, VAV1, FAM186A, AKR1C2, IGFL2, OR10A2, CEP68, SVEP1, MYZAP, GRAPL, CRISP2,
ABCC3, SBK3, GRAP, NHLRC4, RAPSN, BTBD19, SLC28A3, DHH, COLEC10, C1orf185, ITK, OCM, DMRTA1, HMGCLL1, ALLC, TACSTD2, SNX17, S100A14, TGM6, OLIG1, FUT6, ZNF575, RAB6D, ZNF570, CLDN9,
MYH15, RAI2, KRT3, GBP3, TTLL4, TSHZ1, PRDX6, NPPC, TECTB, DBH, DDX10, FAM131C, H3C13, ELOVL3, ITGB2, TM4SF19, COL15A1, MICA, NPAP1, IL21R, TTLL8, NTRK1, MMP3, PCDHGA12, LY6G6D,
OR4E1, SLITRK3, OTOL1, KCNK15, DDO, ARHGAP40, IRGM, PFN4, MS4A4E, OR4M2, DYNC1LI2, ACAN, OR2AT4, P2RY13, SMIM39, SYT15, OLFM3, BAMBI, KNSTRN, DPRX, KLRB1, NCS1, PPP1R14C, SMIM30, GLRA3,
DSPP, HAO2, EIF3B, C1QL4, GSTT4, APOBEC3H, DKK1, VMA21, RTL9, AIFM1, NPPA, RPL35A, DUSP23, LY6G6C, HBA1, EGR2, NGB, LRRC63, KCNE4, PITX2, S100A2, RNASE11, AZIN2, CRH, MPP4,
PTGDR2, ITGA1, SOHLH1, SP6, GDF10, CHRD, GOLGA8K, TSSK4, ZNF254, CD22, TRIP13, CSPG5, POU6F2, EDN2, ZC3H11B, GRPEL2, HSD3B7, MSX2
